Organism: Mus musculus
Source: Enrichr library RNAseq Automatic GEO Signatures Mouse
Set type: genes differentially expressed between conditions of a GEO RNA-seq study

Up-regulated or higher (250):
1810010H24Rik, 3830403N18Rik, Aass, Acot7, AI593442, Ak4, Aldh2, Aldh3b1, Aldh5a1, Amer2, Ankrd34c, Ar, Arap2, Arsb, Asah1, Asb4, B630019K06Rik, Baiap3, Bcar1, Bmal1, C2cd4b, Cables1, Cadps2, Catsperd, Ccdc112,
Ccdc13, Ccnd2, Ccnjl, Cd200, Cdh13, Chac1, Cited2, Clvs1, Col4a1, Cox6a2, Cpa2, Cpne1, Cry1, Csrp2, Ctbp2, Ctnnal1, Cx3cl1, Cxcl12, Dcakd, Dlg3, Dmrt2, Dnai7, Doc2b, Dock11, Dsc2,
Dusp3, Dusp4, Edaradd, Eed, Endod1, Epb41l4a, Epcam, Epn1, Ero1b, Etv4, Evpl, Exoc7, F13a1, Fam124a, Fbxl17, Fcer1g, Fhl1, Fkbp9, Flrt3, Folr1, Foxa1, Frmd3, Frmd4b, G6pc2, Galnt14,
Galr2, Gcg, Gch1, Gem, Gjd2, Gldc, Glipr2, Gm15128, Gm2a, Gm6641, Gm773, Gng4, Gnptab, Golga7b, Gpr155, Gprc6a, Grip1, Gsg1l, Gyg1, H1f2, H2ac25, H2bc4, H2bc6, H3c14, Hadh,
Hapln1, Hs3st5, Hs3st6, Hsf2bp, Ifit1bl1, Igfbpl1, Il4, Ildr1, Ildr2, Immt, Insm1, Insyn2b, Irx5, Itm2a, Itpr2, Kbtbd8, Klhl13, Kras, Lbh, Ldhb, Lix1, Lmo1, Lratd1, Lrrc1, Lrrc36,
Ly6h, Maf, Mal2, Maob, Ebf3, Mapt, Mast1, Mcur1, Msn, Mtrnr2l7, Myo16, Naa20, Naglu, Ncoa7, Ndufs2, Nipal2, Nkain1, Nkx6-1, Npas2, Npy, Nr2f2, Nsg2, Nxn, Opn3, Opn5,
Orc6, Osbpl6, Otp, Ovol2, P2ry1, Papss2, Pard3, Parp3, Parvb, Pax6, Pbxip1, Pde6c, Pex5l, Pfkp, Pgcka1, Phactr2, Phgdh, Phlda1, Plekhg5, Pnck, Pnma5, Ppp1r9a, Prkcb, Prss53, Ptgr1,
Qpct, Rab15, Rab6a, Rai2, Rapgef5, Rasgrf2, Rbfa, Rbms1, Rdm1, Renbp, Retreg1, Rfx6, Rgs3, Rhbdl3, Rhou, Rhox4d, Rhpn2, Cck, Rnf150, Rorc, Rprml, Rragb, Rsrp1, S100pbp, Sall1,
Satb1, Saysd1, Scgn, Sel1l3, Sgk3, Sh3bgrl2, Shisa2, Sir2l1, Slc16a1, Slc18a1, Slc25a13, Slc39a11, Slc39a8, Slc68a1, Slc7a3, Smim1, Sorl1, Spast, Spint2, Spock2, Spry4, Sst, Syndig1l, Synpr, Sytl4,
Tbc1d30, Tbx15, Tbx2, Thoc3, Tm6sf1, Tm7sf3, Tmem135, Tmem144, Tmem71, Tmod1, Tmsb4x, Tnfrsf26, Tnfrsf9, Togaram2, Tpm1, Trp73, Trpm5, Tshz1, Ubash3b, Ucp2, Xpo6, Zc3h12d, Zcchc12, Zdhhc2, Zfp945

Down-regulated or lower (250):
Sema5a, Gpx3, Glul, Igfbp7, Ivns1abp, Hunk, 2310022B05Rik, Zfp185, Tceal6, Tspan15, Galnt9, B4galnt4, Pik3r5, Crp, Tex101, Ces1d, Nkx2-2, Derl3, Odad4, Fer1l6, Parm1, Dach1, Pcsk9, Lin7a, Pla2g2d,
Ugt1a6a, Cpne4, Dnajc22, Dnajb11, Oprd1, Cacng8, Aacs, Nell1, Wtip, Sntg1, Prkcq, Clgn, Ret, Fam174b, C1qa, Pax2, Zcchc3, Cdh7, Snap25, Ins1, Jph3, Cntfr, Dpep1, Npr2, Fam114a1,
Smarca1, Ppp2r2b, Sox12, Gas6, Marchf2, Brd4, Zdbf2, Pdzk1, Kdelr3, Hspb8, Chl1, Ndn, Dact2, Sectm1a, Prss29, Gm2011, Sdk2, Cdh11, Epha7, Kcnk16, Shisal1, Gdf2, Nupr1, Cd81, Gap43,
Oat, Pam, Ntrk1, Mgat3, Foxc1, Upp1, Septin5, Lfng, Slc38a6, Pbx1, Lct, Wscd1, Nr1d2, Dok5, Avil, GM10040, Pkd2l1, Enpep, Pik3cg, Tapbp, Jup, Frmpd4, Klhl1, Fam81a, Cbln2,
Scrt2, Ckap4, Slc2a2, Clxn, Gucy2c, Dgkb, Bcat1, Nsdhl, Nptx2, Serpinb8, Ndrg4, Prex1, Ly6e, Kcnk1, Ttyh1, Klhl4, Gm8783, Gabbr2, Syt2, Fstl5, Per3, Kcnmb2, Cdc45, Myo15b, Sertad4b,
Krt8, Cyb5r1, Gnas, Svil, Iqsec3, Tcerg1l, Or11a4, Arhgap36, H2-Q6, Or10c1, Zfp773, Dach2, Eps8, Ugt1a6b, Sgk2, Sema6d, Ugdh, Ttc28, Olfm1, Dbpht2, Tchh, Gm14625, Wiz, Cbs, Sulf2,
Gsdma, Akap8, Clu, Basp1, Sowahc, Bag3, Unc5c, Aard, A930003A15Rik, Slc40a1, Ngfr, Ankrd44, Gm15801, Srrm4, Clrn3, Cdh18, Kcnd2, Sdc3, Meltf, Amz1, Nek2, Sema4a, Fgf1, Spock3, Htatip2,
Cdhr1, Tes, Ndrg1, Gclm, Agt, Msx1, Glis2, Fzd7, Usp18, Scrt1, Odc1, H2-T27, Ddr1, Insig1, Gm9, Zfand2a, Noct, Mmd2, Smtn, Nhlh2, Tbx3, Aldh1l1, Gria4, D630023F18Rik, Tmem163,
St6gal1, Dlk1, Rgs4, Mrc2, Tbl2, Gm5105, Kifc1, Ctnna2, Rhox2h, Otop3, Fez1, Lrrc8b, Obsl1, Arl4c, Slc5a1, Elapor1, Cnih2, Ugt1a9, Slitrk1, Adgrg1, Necab2, Slc29a4, Rnf112, Hpca, Tfrc,
Akap8l, Stmn2, Ecel1, Gm16404, Man1a, Ephx1, Ambp, Tmt1a, Gdf10, Lrrn2, Emp1, Nr4a1, St3gal1, Cltrn, Nes, Lgals2, Bahcc1, Adh1, Zfp608, Panx1, Pcdhga6, Bcan, Smoc1, Pax4, Kcnq3

Set: Circadian Insulin Secretion Glucose GSE146916 2
Study: GSE146916
